CB-00-BH77_10uM
Homo sapiens, Harmonizome dataset NIBR DRUG-seq U2OS MoA Box Gene Expression Profiles

Dose=10uM, 9-benzyl-8-oxo-2-pyridin-3-yl-7H-purine-6-carboxamide (Novartis, 16667923)

Link: https://pubchem.ncbi.nlm.nih.gov/compound/16667923
Set type: drug perturbation
Association: gene-drug perturbation associations by differential expression of gene following drug perturbation
Measurement: gene expression by RNA-seq

Increased expression (8):
- RPS27 (ribosomal protein S27)
- ROMO1 (reactive oxygen species modulator 1)
- MYL12B (myosin light chain 12B)
- RPL37A (ribosomal protein L37a)
- FAU (FAU ubiquitin like and ribosomal protein S30 fusion)
- FAM50A (family with sequence similarity 50 member A)
- RPL38 (ribosomal protein L38)
- RPS14 (ribosomal protein S14)

Decreased expression (2):
RPL11, FRMD5
